Organism: Homo sapiens
Source: Enrichr library LINCS L1000 Chem Pert
Set type: genes differentially expressed after treatment with a drug or compound
Resource: https://clue.io/

Up-regulated or higher (26):
- RRAGA (Ras related GTP binding A)
- NRXN2 (neurexin 2)
- DNAI2 (dynein axonemal intermediate chain 2)
- PTPRC (protein tyrosine phosphatase receptor type C)
- KLF3-AS1 (KLF3 antisense RNA 1)
- C1QA (complement C1q A chain)
- DTNB (dystrobrevin beta)
- NFATC3 (nuclear factor of activated T cells 3)
- CORO1A (coronin 1A)
- ATP6V1E1 (ATPase H+ transporting V1 subunit E1)
- ASB4 (ankyrin repeat and SOCS box containing 4)
- EPS8L1 (EPS8 signaling adaptor L1)
- CRY2 (cryptochrome circadian regulator 2)
- HNRNPH3 (heterogeneous nuclear ribonucleoprotein H3)
- CDK6 (cyclin dependent kinase 6)
- HEBP1 (heme binding protein 1)
- STUM (stum, mechanosensory transduction mediator homolog)
- APOE (apolipoprotein E)
- ATXN10 (ataxin 10)
- HOMER2 (homer scaffold protein 2)
- ATF1 (activating transcription factor 1)
- APOA1 (apolipoprotein A1)
- ATG9A (autophagy related 9A)
- PTK2B (protein tyrosine kinase 2 beta)
- ZNF451 (zinc finger protein 451)
- SMNDC1 (survival motor neuron domain containing 1)

Down-regulated or lower (22):
ALDOB ATG3 ATP6V0A1 BHLHE40 CACNB1 CASP6 CD55 CLPP CTRL DCUN1D4 FUBP1 GABRR2 HFE IQGAP1 KLHL27 LINC01565 LRPAP1 LSM14A NPRL2 PLA2G2E POP4 TRIM2

Gene list: CPC011 PC3 24H-rosiglitazone hydrochloride-10.0
